LOXL2
Homo sapiens, CM4AI KOLF21J CRISPRi Gene Perturbation Atlas, Harmonizome

Up-regulated genes (196):
OR11A1, FAIM2, SBSN, TMEM236, PABPC1, AMHR2, GBX2, ASIC4, MEPE, SLC30A3, NIPSNAP3B, CPLX4, CST3, NPIPB7, CA12, MAGIX, EIF2S3B, TMED6, MUCL3, CTDP1, TEX12, SMIM45, PPP2R5D, CD8A, P2RY8,
FSCN2, CFAP97D2, ZNF492, ARHGAP21, SERPINB2, RIMS1, DIPK2B, B3GALT2, CD8B, MRLN, PAX3, TMEM95, MYPN, IFT43, COXFA4L3, SPX, OR2AG1, SCNN1G, PNMA6F, GLYATL3, FAM43B, RTF1, KCNC2, AIPL1, NANOS3,
PNOC, SOST, ZNF597, KCNJ9, MYO1A, CCL25, FIMP1, ARR3, CMTM2, PERM1, KCNK4, ABCA10, SULT1A3, SAPCD1, MPL, COL22A1, GNG13, S100Z, NPIPB8, BDKRB1, ITPRID1, HAVCR1, RBBP8NL, GABRB3, CLXN,
PENK, ZNF556, FAM24B, AMN, OR3A1, PCDHGA7, GPR37L1, CD300A, PARP15, UPK2, ANO3, TPST2, CDC42SE1, WFDC13, COL7A1, OXT, TMEM179, DCST1, ZNF446, BNIP2, ARHGAP20, SPHKAP, RERGL, N4BP3, KLK11,
ANGPTL3, SIM1, PABPC4, ZNF146, SELE, POTEI, ANKRD55, CABP4, CCDC62, RAMACL, KEL, IFT70A, EDN1, THEM6, CDH22, SYCE3, NPPA, GOLGA6L4, GFRAL, ZC2HC1B, CPED1, SERPIND1, EIF4EBP3, TEKTL1, ICAM2,
GAS2L2, KHDC3L, MSANTD1, NUTM2D, CD27, LST1, HGF, KLHDC1, LAIR1, LIPN, CDKL1, IGF2, COL17A1, C4BPA, TEX36, PITX2, RRH, OSGIN1, CCER2, POPDC2, EPCIP, PTPN3, KIF19, FSCN1, OOSP3,
TPH1, HNF1B, CCR6, CXorf65, DDI1, LALBA, HES4, OCM, SFT2D1, KRTAP2-3, EIF1AD, DNAJC18, C20orf202, CPNE7, GRXCR1, NRGN, RESP18, APOL6, COL20A1, OR6B1, OGT, MAP3K14, GJB1, IGFBP5, UBA7,
MAP3K19, NR4A2, C3orf80, UGT2B4, RNF113B, TMEM184A, SLC13A5, FBXO40, MYH7, MYL2, KLHL41, CHRND, REXO4, MEIS2, HMCN2, BOLA2, ZNF366, SYNPR, KIF6, QNG1, RLBP1
